Gene set: CPC005 HA1E 24H-bibu 1361 dihydrochloride-10.0
Species: Homo sapiens
Database: Enrichr library LINCS L1000 Chem Pert
Set type: genes differentially expressed after treatment with a drug or compound
Resource: https://clue.io/

Up-regulated or higher (84):
ABL1 ACOT7 ACOX1 AK2 AKR7A3 ALDH4A1 ALMS1 ALX3 ANK2 APOE ARHGAP28 BATF BAX BET1 C2orf68 C2orf72 CA12 CACNA1D CACTIN CACYBP CAPN7 CASP6 CBFA2T2 CBLL1 CDK2
CDK2AP1 CDK4 CDS2 CFAP45 CHRDL1 CHRND CIZ1 CLASP2 CLCN7 CLPX CLTA COL1A1 COMMD4 COX7A2 COX7B CRISP1 CRISP3 CRK CRYGA CRYGB CRYGC DEXI DHRS9 DLGAP1 DLGAP4
DNAJC9 DPT DSG2 DYNLT3 EIF4B EP400 EPRS1 FERMT2 GATAD1 GCM2 GMNN GNA11 GNB5 GPR12 HUS1 IDH2 ITGB2 JPT2 KANSL1L MSH6 NAXD NMT1 NOTCH1 PCNX4 PMAIP1
PTK2B RPL39L SCCPDH SMC1A STK10 TCTA TMEM50A TRIM13 WASHC5

Down-regulated or lower (72):
ACAA2 ADCK2 AKT1 ANKRA2 ANXA11 AP3D1 APBA1 ATP2B3 ATP6V1D C1orf115 CAPN1 CCND2 CCNF CDC14A CDK10 CDKN2D CEP57 CEP85 CHN2 CLDN7 CLSTN1 CMKLR1 COL8A1 COPZ1 CTR9
CUL5 CYP51A1 DDX28 DDX49 DDX6 DEPDC5 DKFZP434A062 DRAM1 ECEL1 EIF3M EPHA3 FASN FASTKD1 GDI2 GRM2 HFE IDS IMPDH1 KCTD12 KIF18B KIF22 KLK13 LRRC15 MAP2K2 MEIS3P1
MTMR7 NCR3 NFKBIE NOLC1 PDE4DIP PIGF PTPN1 RAB11B RIGI RITA1 RNMT SEC63 SSBP2 TM4SF1 TSPAN3 ULK2 URI1 XBP1 YJU2 ZNF821 ZNF83 ZNF862
